Set: 1-Naphthyl Isothiocyanate-30 mg/kg in Corn Oil-Rat-Bone marrow-3d
Species: Rattus norvegicus
Database: Enrichr library DrugMatrix
Set type: genes differentially expressed in rat or human cells and tissues after a compound
Resource: https://ntp.niehs.nih.gov/drugmatrix/

Up-regulated or higher (307):
Hmox1, Nap1l4, Serp1, Nme1, Cd40, Qki, Lamp2, Gpsm3, Ddx27, Fuca1, Pfdn5, Lamtor2, Cndp1, Rpl39, Lcp1, Prpf39, Tpt1, Gstp1, Itgb2, Gngt2, Fth1, Cd53, Stk10, Ly86, Prdx1,
Smap2, Cotl1, Ran, Prex1, Pon2, Ifngr1, Jchain, Chst12, Rab6a, Slc16a3, Lrpap1, Tmem43, LOC366772, Ccr2, Atp6v1f, Papss1, Nme2, C17h6orf62-ps1, Npc2, Cd44, Cma1, Rtl8a, Ikzf5, LOC498277, Hip1,
Shisa5, Rps7-ps20, Pycard, Sulf2, Tmem134, Ubl3, Cstb, Ier2, Ptpn18, Pitpnm1, Ralb, Gadd45a, Arl8b, Lgals1, Sik1, Oas1k, Lamp1, Atp2b1, Alox5ap, Hopx, Ninj1, LOC120101643, Tnip1, Nudt4, Zfp36l2,
Apoa1, Cdh1, Fbxl5, Rps20, Ewsr1, Cnn2, Acaa2, Plac8, Cd74, Clec4a3, Rbm39, Lypla2, Hspa8, Tmed10, Ppp1r18, Adgre5, Per1, Snx2, Glul, Ppp2cb, Os9, Jmjd1c, Slc7a9, Farsb, Rilpl2,
Arhgdib, Ap1s2, Flna, Rps17, RT1-Da, Notch2, Hacd2, Ndufaf7, Col2a1, Plbd1, Rnaset2, Dhrs1, Tagln2, Dennd5a, Icam2, Id2, Acta2, Ybx3, Dgat2, Cyrib, Unc93b1, Gabarap, Il6r, Adam15, Cr1l,
Akr1a1, Atp6v1a, Slc40a1, Fos, Vdac2, Ybx1, Klf6, Cebpd, Stat3, Sdf4, Cnot8, RT1-DMa, Cd14, Mgat3, Gmfg, Eif3h, Ccni, Cd48, Klf4, Ggh, S100a10, Atp6ap2, Degs1, Taldo1, Pts,
Ugp2, Rps6, Calm2, Prelid1, Papola, Gda, Btf3, Rcor1, Uqcrh, Clta, Ceacam1, G0s2, Lyl1, Aif1, Sod2, Vim, Diaph1, Atp6v0b, Rhoa, Uqcrc2, Hp, Ptprc, G6pd, Mmp9, Rpl21,
Limd2, C5ar1, Slpi, Tuba1b, Rps5, Septin9, Fcnb, Eef1b2, Bri3, Dpy19l1, Dstn, Lsm5, Dnaja2, Prr13, Ranbp9, Mrfap1, Lrg1, Tnfsf13, Amfr, Psma1, Manf, Eef1g, Rpl6, Txnip, Lcn2,
Ctss, Vipr1, Morc3, Id1, Ptpn6, Zfp638, Ezr, C1qc, Psenen, Snw1, Stt3b, Pld4, Gng2, Bach1, Mgst1, Fabp4, Gapvd1, Acsl5, Cd302, Naaa, Lsp1, Cox7a2l, Ube2f, Papolb, Son,
Coxfa4l3, Ctsh, Fcgr1a, Ssr2, Rnf130, Cdc42ep3, Anpep, Prpf38b, Myadm, Pik3cd, C1qb, Bpgm, Pnpla2, Tsc22d3, Ctsf, Bst1, RT1-DMb, Snx5, Psmc1, Triobp, Ostf1, Sert1, Ethe1, Rbm3, Churc1,
Lamtor4, Popdc2, S100a9, Lgals3, Ldhal1, Rhog, Rpl35a, Copz1, Zfp36, Sh3bgrl3, Hspa5, Msrb1, Tyrobp, Rab5if, Atp5po, Fam117a, Etfb, Rpl32, Ehd1, Atp5f1c, Pglyrp1, Park7, Fbxo9, Sqor, Rps8,
C1qa, Gdi2, Arf4, Psme2, Capg, Lrrfip1, Smpdl3a, Cert1, Grn, Map4k2, Anxa1, Laptm5, Fmnl1, Add3, Arpc1b, Psmb4, S100a4, Hbs1l, Ppp1ca, Snrpb, Rpl29, Ccl6, Lyz2, Prkd3, Med10,
Plin3, Pgam1, Rassf5, Srsf11, Septin1, Vsir, Cpne3

Down-regulated or lower (293):
Abcb10, Abcb6, Abcf1, Abtb1, Acp5, Actl6a, Acyp1, Adora3, Adprs, Ahcy, Akt2, Alad, Alas2, Alox15, Als2cl, Anapc2, Anp32e, Apeh, Arf5, Arl4a, Arl5c, Asns, Asxl1, Atad2, Atosb,
Atp1b3, Atp5f1a, Atp5mc1, Atp5mc3, B3GNT1, Banf1, Baz1a, Bcas2, Bcl2l13, Bnip3l, Bola3, Bsdc1, C18h18orf32, Ca2, Cavin2, Cbln2, Ccna2, Ccng1, Cd320, Cd36, Cd63, Cdc25b, Cdkn2c, Cdr2, Cdv3l1,
Cenpt, Cfl1, Cggbp1, Cib1, Cirsr, Ckap5, Cks2, Cmpk2, Cnot9, Col1a1, Col9a2, Cops4, Cops9, Cpeb4, Creg1, Csrp1, Ctbp1, Cxcl12, Cyb561a3, Dek, Dhrs11, Dlgap5, Dnmt1, Dohh, Dot1l,
Dus1l, Eif2s1, Eif4a1, Eif5, Eif5b-ps1, F5, Faap24, Fads1, Fam76a, Fancd2, Fbxo7, Fbxw5, Fem1b, Fermt3, Fgf9, Fgl2, Fhl1, Fn3k, Furin, Gars1, Gclm, Ghdc, Glcci1, Glod5, Gp5,
Gpat4, Gsta2, Gusb, Gypc, H1f0, H2ax, Hal, Hdac1, Hectd1, Hemgn, Hipk1, Hk1, Hmga2, Hmgb2, Hmgn3, Hnrnpa1, Hnrnpm, Hprt1, Hrg, Hspe1, Ibsp, Ifit1, Ifrd2, Igfbp5, Incenp,
Inhbe, Ints14, Jkamp, Kat2b, Katnbl1, Kcna2, Kcnn4, Kel, Kifc1, Kntc1, Krcc1, Lbr, Ldha, Lgals3bp, Lig1, Lig4, LOC120102456, LOC682398, Macroh2a1, Maf1, Mcm4, Mgat1, Minpp1, Mki67, Mknk1,
Mmp2, Mpst, Mrpl28, Mrps5, Mthfd2, Mxd3, Myh9, Mylk2, Ncapd2, Ncaph2, Nedd4l, Nedd8, Nlgn2, Npm1, Nptxr, Nup210, Nxt1, P2rx1, Pabir1, Padi3, Pck2, Pcna, Pcolce, Pecr, Pfkl,
Pgap6, Phb2, Pklr, Pla1a, Pld2, Pmpca, Pole, Pom121, Ppif, Ppp1cc, Ppp4r3a, Prc1, Prdx2, Prf1, Prg2, Prkar2a, Prph, Prps1, Psmb3, Psmb7, Psmc4, Psmd3, Psme4, Ptpn11, Ptprj,
Puf60, Rack1, Rai14, Rb1, Rbbp7, Rbm10, Rbm8a, Rbpms2, Rec114, Rexo2, Rfc3, RGD1564906, RGD1565157, Rhoc, Rmnd5a, Rnf10, Rpl12, Rpl23, Rps10, Rps15, Rps19, Rraga, Rrp7a, Rsad2, Sae1,
Sars1, Scn4a, Sec22b, Selenof, Selenop, Septin5, Serf2, Serpina3m, Serpini2, Setd1a, Sf3b2, Sfpq, Shmt2, Sit1, Slc16a1, Slc19a1, Slc38a2, Slc4a1, Slc6a18, Smco4, Smox, Sparc, Spon2, Srd5a3, Srsf5,
Stmn1, Stmp1, Stradb, Supt16h, Swi5, Tcp1, Tfrc, Timm13, Tln1, Tmem14c, Tmem223, Tmem256, Tmpo, Tnc, Top1, Tpm4, Trak2, Trim28, Trir, Tspan3, Ttyh3, Tubb4b, Tubb5, Uba2, Ube2b,
Ube2l6, Ubl4a, Ubqln4, Ucp2, Urah, Urod, Uso1, Usp5, Vps51, Vwf, Wbp2, Xpo7, Ypel3, Ypel4, Ywhah, Zc3h7a, Zfp260, Zranb3
